# Wt1 (DataSet_11_180)

Organism: Mus musculus
Source: KnockTF
Method: differential expression after knockdown or knockout of a transcription factor or cofactor; direction is not given

Most changed genes, in the source's order (200):
S100a8, Ctsg, S100a9, Ceacam14, Tyms-ps, Zfp133-ps, Klk1b3, Mas1, Syt16, 1700123O21Rik, Sh3tc2, Zfp616, Ngp, Barx2, Mael, 1700042O10Rik, Cd300lg, Fgb, Hmx2, LOC100043315, Agtr1b, Rbm45, Sgca, Sema6b, Hyal6,
Oas1h, 4930544G11Rik, 4930513O06Rik, Ermn, Skint10, Adipoq, Lrtm2, Hps6, Mmp1b, Camp, Gpha2, D4Ertd617e, Defb5, Adad1, Crygb, Defa3, Adam18, Cripto, Slc25a41, Snord116, 7630403G23Rik, Tmprss11e, 1700110I01Rik, Pabpc2, Orm1,
Rpl39l, Krt28, Nlrp4f, Adam25, Psmb11, Zfp735, 5530401A14Rik, Naaladl1, Ccl3, Dbx2, Nefm, Gm12888, Slco1a4, 4921513I03Rik, 2410017I17Rik, Ghsr, Rhpn1, Klra19, Pgk2, Kcne5, Cyp26b1, Atp6v1b1, Dph1, Scp2d1, Lgals7,
Ftmt, Hpcal4, Gm13752, Rbx1, Lalba, Apoc2, Tmprss5, Gja10, Serpinb9g, Slc22a19, 6330415B21Rik, Scn10a, Nkx3-1, A230056P14Rik, A330048O09Rik, Gtse1, Lrit2, Actn2, Alx3, 4921524L21Rik, Cnr2, Gatm, Pkp1, Cdk5r2, Cst9,
Gpr75, Slc6a13, Ankrd34b, Cyp1a2, 4930579F01Rik, 1110015O18Rik, Cyp4f14, Grm5, Sucnr1, Lemd1, Gls2, Klrc3, Msx3, Tfec, Best2, Mvk, Six6, Krtdap, Fgg, Mcpt1, Ankrd61, Fgf15, Insrr, Nxf3, Ca3,
Dcdc2c, Cfd, Prkag3, Ccin, Elane, Acsbg1, Lypd4, Foxf2, Scarf1, Slc25a54, 4933438K21Rik, Tmsb15a, Krt6b, AA545190, Arl13a, Glipr1l1, G530011O06Rik, Ampd1, Fgf8, 4930558K02Rik, Egfl8, Mcpt-ps1, Musk, Dsg1b, 4930455H04Rik,
1810008I18Rik, Agtr2, A630012P03Rik, Shpk, Vgll1, Slc4a10, Prss28, Hey2, Tbx5, Defb9, Tmc8, Fabp4, Nlrp4b, 1700095A21Rik, Rab9b, Neurog1, Trim42, Krtap16-1, Ccdc179, Hspb3, Pabpc6, Cbln2, Papln, Cdh3, Rnf39,
Spp1, Il25, Arhgap36, Nr0b2, Fabp2, Treml4, Crisp2, C430002N11Rik, Prss29, 4933402C06Rik, Ccdc25, Fscn2, Gsx2, Cdx2, 4930518P08Rik, Cpne7, Vmn1r11, Prss42, Elfn2, Dapl1, Depdc1b, Svs4, Cbln1os, 4930447N08Rik, Slurp1
